Perturbed factor: ARID2 (DataSet_03_362)
Species: Homo sapiens
Database: KnockTF
Method: differential expression after knockdown or knockout of a transcription factor or cofactor; direction is not given

Most changed genes, in the source's order (500):
LCE1B, ZBBX, ITGAM, LCE1D, CALML3, RGMA, KLRK1, LCE1E, PGLYRP4, CD80, CSAG3, FUT1, VANGL2, GBP4, HES2, APBA1, PDE7B, CLDN14, NSUN7, ARVCF, ITLN2, FAM13C, RRAD, ACTA2, HTRA1,
RFPL3, PHLDA3, PTPN14, OGDHL, IGFBP2, FZD2, ZNF90, KLRC1, LIF, DMRTC1B, S100A9, STARD6, CXCL9, PLEKHG1, TMEM139, KIF4B, FDXR, GPR27, CASQ1, S100B, CFH, PRSS27, SLC2A10, DPYS, DDX60L,
PTGFRN, DIO2, AHNAK2, PLXNB3, CXCL13, SPATA18, ACER2, MYO1H, KIF1A, PRODH, CPLX3, CDKN1A, C1QL1, KCNK6, TNNT1, GFI1B, CADM3, PEAR1, ARHGDIG, SLCO2B1, SULT1A4, PDC, PDE3A, CEACAM1, CYP3A4,
KANK3, DYRK1B, PCLO, HRNR, DNAI3, IGF2BP3, DDX60, SCD, SPAG17, NGB, BTBD19, TTC23L, GUCY2F, VCAN, RAB42, LRRC4C, IGFBP1, PTGER2, SAMSN1, TBXA2R, DHRS3, DRAM1, SLC5A11, CPM, SLC26A10P,
ITGA1, SNTB1, RHOXF2B, PRRT1, MGP, ASAP3, BCAT1, CREG1, DUOX2, PCSK1, VASN, DRD2, TCF7, IL17B, SH2D6, SSR1, ZNF467, COL3A1, CXCL10, CGNL1, COL27A1, HAVCR1, MYL5, EGLN3, TRIM22,
HES7, PLIN1, CCDC87, ANKRD20A3P, TLL1, CPNE7, PMP2, COL19A1, SFRP1, MBOAT4, XAF1, LGR6, KLC3, S100A16, SYTL4, ICAM4, MT2A, TM4SF20, RNF150, HOXA10, KCNH1, FMOD, ZNF860, MSMP, ZNF878,
EID3, PTPRT, H3C13, SLC25A29, GDF15, CD69, PPP1R14C, COLEC12, H2BW2, RND2, GNAO1, IFI44, ECHDC3, TMEM59L, CDSN, CD8A, ARHGEF10, CDHR1, KCNMB4, CCDC85A, MAPK10, ATOH8, VMO1, BDNF, DMBT1,
ASXL3, ANKRD24, ALDH1L2, OPN1SW, SNX33, UBD, ASPNAT, GPM6A, LRRC4B, DAB1, ALS2CL, BCL2L10, TTC9B, SHROOM2, ZNF300, GPR37L1, PSPH, KCNJ4, H3C4, HEPH, THBS2, SLC13A5, PLP1, EMP2, TMPRSS7,
RHOU, TP53AIP1, LGALS1, ARL4D, SYT11, CERCAM, GRIA1, SCN4A, MYH14, FAM186A, NECAB1, AURKA, SPANXB1, DIPK2B, SLC6A13, COL9A3, FLT1, TNFAIP2, TNNI3K, ASPN, ZBTB7C, TLR8, LCE1C, SYBU, ANKRD29,
ITGA9, TMEM184A, CAMK2A, MAD2L1, TNFSF9, IGSF9B, MT3, LYPD1, USP43, CD5, MSC, CHRNA6, CHST6, CA3, DCDC1, AIFM3, TDRD5, GPR179, TUBB8, HK3, VWC2, LRRN2, AMOT, DEPDC1, PLSCR2,
C6orf141, NMU, MEFV, APOC1, CD300C, BMPER, USHBP1, HMMR, HSPB6, KDELR3, HK2, FBXO17, PCDHGA1, CD163, ALOXE3, AGRN, SYNPO, FBXL13, PCDHB7, ANGPT1, ZNF788P, FADS3, SIGLEC7, SLC6A3, MYBPC2,
IFI44L, ODAD3, VIPR2, TRPC3, NTM, MZT1, GABRA4, PECAM1, DYNC2H1, TNIP3, AGBL2, TRIM67, HOXA6, C16orf46, DIRAS3, TREM1, GLS2, VCL, CHCT1, INSIG1, ADCY2, ACBD7, RSAD2, FOS, ARID3C,
LRRK2, SCRT1, SCNN1G, PARP9, ANXA3, CBS, IL6, C11orf42, BBC3, PDE4C, PLD5, GPR158, ZNF385A, GRIA4, PCDH20, CELSR3, MGAT5B, TRIM31, HMOX1, PDE6G, ANO2, NR2F1, KNDC1, SDK2, SLC43A1,
RPH3A, HEPN1, GDF9, ERC2, NKPD1, TNFRSF10C, CEP15, APCDD1, MACROH2A2, SFXN3, HGF, SLC1A2, SLC45A2, TUBB2B, SH3PXD2B, PIWIL4, GALC, INHBE, CPEB1, DCST1, ZNF69, B3GALT1, PTGS1, SLC17A9, PRICKLE4,
EPB41, DYNLT4, OSMR, SLC10A2, SPTA1, ARHGAP28, WDR17, CEMP1, SHCBP1, UNC5D, ADRA1B, C4BPB, PIR, H2AC19, HLA-DRB5, ARHGAP9, CLECL1, CLDN10, KPRP, FILIP1, TSPO2, EPHA1, NEUROD4, GRIK1, MYOZ3,
CASS4, LAMA1, C1QB, CDKL1, SLC16A10, KCNJ2, WFDC3, PER3, FCGBP, MUC16, KCNS3, HEPACAM2, LAIR2, TEDDM1, GRM7, PDGFRL, EGFL8, CLUL1, TMEM64, TIPE2, APOBEC3H, HIGD1C, RASGRF1, EGF, VWA5B2,
EPB42, MCOLN2, RASEF, GRID2IP, RASGRP2, AFM, ADAM33, WNK4, SLC27A3, SLA2, RARRES2, CITED4, FRMD1, CNR1, EPHA4, COX6B2, MYL9, GLTPD2, CENPA, ABCG1, CYP11A1, PCDHGA11, CDH4, SLC2A6, SIX3,
ABCB1, ZNF486, PCP4L1, AMIGO3, TMEM71, MOCOS, BMP4, ADAMTS7, H3C10, COL8A1, PCDH15, HLA-DQB1, NCAN, CABP7, NEFM, PAPPA2, PRELID2, LAMP3, PDE6H, GAL3ST1, GGT6, C3, ADAMTS13, ATP6V0E1, H3C14,
STC2, GARIN1B, CCN6, P2RX2, NPTXR, ASCL1, ADM2, GLIS3, CDK18, ASB2, ZNF423, NELL1, RASSF3, B4GALNT4, RANBP3L, ITGB8, SLC6A11, GABRG1, TINAGL1, LIPJ, DHCR24, SUSD1, GXYLT2, ELN, FAM20C,
KLHL13, SNAI2, PABPN1L, DMGDH, SLC2A12, CD3E, CHRNA7, RGS1, FAS, ZAR1L, VSX1, KSR2, CORO2A, ZMAT3, TTYH1, NRARP, CAPNS2, IL40, RYR2, LYZ, MAMDC4, NLRC3, KCNH7, BHLHA15, SLAMF8
